# Infigratinib_NCI-H596

Organism: Homo sapiens
Source: Harmonizome dataset Tahoe Therapeutics Tahoe 100M Perturbation Atlas
Set type: drug perturbation
Association: gene-drug perturbation associations by differential expression of gene following drug perturbation
Measurement: gene expression by RNA-seq

Infigratinib perturbation in NCI-H596 cell line (Tahoe Therapeutics)

Increased expression (100):
- NDRG1 (N-myc downstream regulated 1)
- NKD1 (NKD inhibitor of Wnt signaling pathway 1)
- MT2A (metallothionein 2A)
- TAS2R14 (taste 2 receptor member 14)
- HSP90B1 (heat shock protein 90 beta family member 1)
- EGR1 (early growth response 1)
- RUNX1 (RUNX family transcription factor 1)
- PTMA (prothymosin alpha)
- SQSTM1 (sequestosome 1)
- PABPC1 (poly(A) binding protein cytoplasmic 1)
- PGK1 (phosphoglycerate kinase 1)
- RPL23 (ribosomal protein L23)
- RPL31 (ribosomal protein L31)
- MACF1 (microtubule actin crosslinking factor 1)
- ARIH1 (ariadne RBR E3 ubiquitin protein ligase 1)
- APP (amyloid beta precursor protein)
- LMO7 (LIM domain 7)
- KANSL1 (KAT8 regulatory NSL complex subunit 1)
- B2M (beta-2-microglobulin)
- IGF2 (insulin like growth factor 2)
- FTH1 (ferritin heavy chain 1)
- CXCL8 (C-X-C motif chemokine ligand 8)
- ENO1 (enolase 1)
- LDHA (lactate dehydrogenase A)
- TNS3 (tensin 3)
- AKAP13 (A-kinase anchoring protein 13)
- PTK2 (protein tyrosine kinase 2)
- GPC6 (glypican 6)
- NAMPT (nicotinamide phosphoribosyltransferase)
- ROBO2 (roundabout guidance receptor 2)
- MED13 (mediator complex subunit 13)
- EIF1 (eukaryotic translation initiation factor 1)
- CANX (calnexin)
- NAV2 (neuron navigator 2)
- ARID1B (AT-rich interaction domain 1B)
- ELL2 (elongation factor for RNA polymerase II 2)
- RICTOR (RPTOR independent companion of MTOR complex 2)
- ZC3HAV1 (zinc finger CCCH-type containing, antiviral 1)
- JMJD1C (jumonji domain containing 1C)
- EZR (ezrin)
- KMT2C (lysine methyltransferase 2C)
- PLOD2 (procollagen-lysine,2-oxoglutarate 5-dioxygenase 2)
- HMGA2 (high mobility group AT-hook 2)
- DSPP (dentin sialophosphoprotein)
- KDM4C (lysine demethylase 4C)
- HNRNPD (heterogeneous nuclear ribonucleoprotein D)
- PRRC2C (proline rich coiled-coil 2C)
- GCC2 (GRIP and coiled-coil domain containing 2)
- IGFBP3 (insulin like growth factor binding protein 3)
- FNDC3B (fibronectin type III domain containing 3B)
- RPS3 (ribosomal protein S3)
- BIRC6 (baculoviral IAP repeat containing 6)
- TPT1 (tumor protein, translationally-controlled 1)
- CTNNA1 (catenin alpha 1)
- CEP350 (centrosomal protein 350)
- SERPINA1 (serpin family A member 1)
- ERC2 (ELKS/RAB6-interacting/CAST family member 2)
- FTL (ferritin light chain)
- GLS2 (glutaminase 2)
- EPB41L5 (erythrocyte membrane protein band 4.1 like 5)
- ASPH (aspartate beta-hydroxylase)
- HNRNPC (heterogeneous nuclear ribonucleoprotein C)
- PKM (pyruvate kinase M1/2)
- CNOT2 (CCR4-NOT transcription complex subunit 2)
- RPL37A (ribosomal protein L37a)
- SEPTIN9 (septin 9)
- P4HA1 (prolyl 4-hydroxylase subunit alpha 1)
- HSP90AB1 (heat shock protein 90 alpha family class B member 1)
- RPS21 (ribosomal protein S21)
- TRIM26 (tripartite motif containing 26)
- SCD (stearoyl-CoA desaturase)
- ZBTB20 (zinc finger and BTB domain containing 20)
- RPS12 (ribosomal protein S12)
- UBR5 (ubiquitin protein ligase E3 component n-recognin 5)
- ZFAND3 (zinc finger AN1-type containing 3)
- HNRNPA2B1 (heterogeneous nuclear ribonucleoprotein A2/B1)
- CD55 (CD55 molecule (Cromer blood group))
- GRB10 (growth factor receptor bound protein 10)
- JARID2 (jumonji and AT-rich interaction domain containing 2)
- HSPD1 (heat shock protein family D (Hsp60) member 1)
- EEF2 (eukaryotic translation elongation factor 2)
- PMEPA1 (prostate transmembrane protein, androgen induced 1)
- CSDE1 (cold shock domain containing E1)
- ERRFI1 (ERBB receptor feedback inhibitor 1)
- SLC5A3 (solute carrier family 5 member 3)
- IGF2BP2 (insulin like growth factor 2 mRNA binding protein 2)
- MCL1 (MCL1 apoptosis regulator, BCL2 family member)
- RPS6 (ribosomal protein S6)
- GOLGA4 (golgin A4)
- CCNI (cyclin I)
- RPS27A (ribosomal protein S27a)
- ATXN1 (ataxin 1)
- TTC3 (tetratricopeptide repeat domain 3)
- DST (dystonin)
- ACTG1 (actin gamma 1)
- ZSWIM6 (zinc finger SWIM-type containing 6)
- FN1 (fibronectin 1)
- FGFR2 (fibroblast growth factor receptor 2)
- TPM4 (tropomyosin 4)
- DNAJC5 (DnaJ heat shock protein family (Hsp40) member C5)

Decreased expression (86):
PSD3 PDE3A MMAB PDE4D DPP10 LIMS1 COL6A3 MAML3 TMSB10 INHBA KCNQ5 MYOF THSD4 VIM MRPS6 PITPNC1 EFNA5 WSB1 MAP4K4 COL6A1 RABGEF1 NALF1 ADAMTS6 HSP90AA1 CDH13
PICALM EGFR DOCK5 GPHN NR3C1 TMEM165 NFAT5 ERO1A CD44 TNKS SH3KBP1 CAVIN1 TRIO DLG1 SAMD4A CUX1 MBNL1 ITGA2 KMT2E ESYT2 REV3L SPIDR MED13L SPAG9 ZNF609
NAP1L1 AKAP12 TXNRD1 MYO10 OXR1 USP34 UACA SERPINE1 BACE2 GLG1 ATP2B1 UBE2E2 DOCK4 SLC2A3 GLIS3 PTPN12 GAPDH HSPH1 HIVEP2 EXT1 GBE1 OGA P4HB DCBLD2 KTN1
RPL35A AHNAK PDE10A IMMP2L DNAJA1 RPL26 MKLN1 ITGB1 BPTF MYCBP2 FAM13A
